Organism: Homo sapiens
Source: Harmonizome dataset CMAP Signatures of Differentially Expressed Genes for Small Molecules
Set type: small molecule perturbation
Association: gene-small molecule associations by differential expression of gene following small molecule perturbation
Measurement: gene expression by microarray

Increased expression (100):
HOXB5, HNRNPD, POM121, C3orf18, PTCH2, LST1, MAPK7, ADAMDEC1, CBLIF, TTLL5, PARP8, CST4, MUC6, GABRD, MYL4, INO80D, PTGER3, CLTC, PRKAA2, KIF25-AS1, FBN2, ARAP1, THRA, JAK3, SPRY1,
RARA, PAEP, MEF2C, HLA-DPA1, SRSF7, MSR1, GNG3, C1orf54, FYB1, FASLG, AKAP7, TFEB, RPH3A, GAP43, RAB40C, LOC440895, NRXN3, WNT16, DNAI4, MAPK10, CYP4F3, IRAK3, EVI2B, ASCL1, KCNMA1,
GLS, CXCR4, TGFBR3, OR2H2, CTSE, KCNIP1, RAC2, FCER1A, MBD2, H3C11, NAG18, TBX21, IBA57, HMGN5, YY2, SLA, PKD1, AASS, ZNF440, CD44, CTSZ, PHF1, RBBP4, CARD10, PTN,
CNR2, GRIP2, XYLB, INTS1, GRIA3, MAOA, PNMA8A, FGB, CPED1, TCL6, IFI6, KCNK10, GAS7, REC8, SGCD, TCF4, SLC17A7, ATRNL1, CD70, ARHGEF10, DCLK2, OR1A2, CCN6, KCNJ14, LOXL3

Decreased expression (98):
- ANKFY1 (ankyrin repeat and FYVE domain containing 1)
- DDX54 (DEAD-box helicase 54)
- USB1 (U6 snRNA biogenesis phosphodiesterase 1)
- TRMU (tRNA mitochondrial 2-thiouridylase)
- HMOX1 (heme oxygenase 1)
- GMEB1 (glucocorticoid modulatory element binding protein 1)
- HERC4 (HECT and RLD domain containing E3 ubiquitin protein ligase 4)
- ZSCAN31 (zinc finger and SCAN domain containing 31)
- KIFC1 (kinesin family member C1)
- TNKS2 (tankyrase 2)
- SMPD2 (sphingomyelin phosphodiesterase 2)
- NT5DC3 (5'-nucleotidase domain containing 3)
- LINC00339 (long independently transcribed non-coding RNA 339)
- DOCK4 (dedicator of cytokinesis 4)
- UNC93B1 (unc-93B1 regulator of TLR signaling)
- DAPP1 (dual adaptor of phosphotyrosine and 3-phosphoinositides 1)
- TMEM209 (transmembrane protein 209)
- ZNF350 (zinc finger protein 350)
- GTF2A1 (general transcription factor IIA subunit 1)
- GID4 (GID complex subunit 4 homolog)
- FKBP5 (FKBP prolyl isomerase 5)
- FKRP (fukutin related protein)
- DEF6 (DEF6 guanine nucleotide exchange factor)
- TPST2 (tyrosylprotein sulfotransferase 2)
- BAX (BCL2 associated X, apoptosis regulator)
- FBXW7 (F-box and WD repeat domain containing 7)
- GBP2 (guanylate binding protein 2)
- CD82 (CD82 molecule)
- CXADR (CXADR cell adhesion molecule)
- SPRY2 (sprouty RTK signaling antagonist 2)
- TSPAN1 (tetraspanin 1)
- LINC03124 (long independently transcribed non-coding RNA 3124)
- ELP6 (elongator acetyltransferase complex subunit 6)
- SLC47A1 (solute carrier family 47 member 1)
- FBXW12 (F-box and WD repeat domain containing 12)
- STBD1 (starch binding domain 1)
- MTA2 (metastasis associated 1 family member 2)
- PTPN14 (protein tyrosine phosphatase non-receptor type 14)
- MXD3 (MAX dimerization protein 3)
- THBS3 (thrombospondin 3)
- HERC6 (HECT and RLD domain containing E3 ubiquitin protein ligase family member 6)
- CEP131 (centrosomal protein 131)
- SMARCD3 (SWI/SNF related BAF chromatin remodeling complex subunit D3)
- NPIPB15 (nuclear pore complex interacting protein family member B15)
- ABCA11P (ATP binding cassette subfamily A member 11, pseudogene)
- RCBTB2 (RCC1 and BTB domain containing protein 2)
- S100A4 (S100 calcium binding protein A4)
- TMEM242 (transmembrane protein 242)
- IDI2-AS1 (IDI2 antisense RNA 1)
- CLDN1 (claudin 1)
- LHX6 (LIM homeobox 6)
- TRIM36 (tripartite motif containing 36)
- METTL25B (methyltransferase like 25B)
- HNRNPUL2 (heterogeneous nuclear ribonucleoprotein U like 2)
- PIM1 (Pim-1 proto-oncogene, serine/threonine kinase)
- ATAD5 (ATPase family AAA domain containing 5)
- AP1S1 (adaptor related protein complex 1 subunit sigma 1)
- THRAP3 (thyroid hormone receptor associated protein 3)
- RNF123 (ring finger protein 123)
- CRYBG3 (crystallin beta-gamma domain containing 3)
- OPA3 (outer mitochondrial membrane lipid metabolism regulator OPA3)
- ZNF675 (zinc finger protein 675)
- EPB41L5 (erythrocyte membrane protein band 4.1 like 5)
- GTF2F2 (general transcription factor IIF subunit 2)
- ST3GAL5 (ST3 beta-galactoside alpha-2,3-sialyltransferase 5)
- FAM131A (family with sequence similarity 131 member A)
- MDM4 (MDM4 regulator of p53)
- ZNF669 (zinc finger protein 669)
- PRPH (peripherin)
- NEAT1 (nuclear paraspeckle assembly transcript 1)
- SPRYD7 (SPRY domain containing 7)
- PDIA3 (protein disulfide isomerase family A member 3)
- CES3 (carboxylesterase 3)
- ZNF480 (zinc finger protein 480)
- RPL23AP32 (ribosomal protein L23a pseudogene 32)
- CWF19L1 (CWF19 like cell cycle control factor 1)
- TEP1 (telomerase associated protein 1)
- NR1H3 (nuclear receptor subfamily 1 group H member 3)
- WDR76 (WD repeat domain 76)
- H2AC13 (H2A clustered histone 13)
- CERT1 (ceramide transporter 1)
- ALS2CL (ALS2 C-terminal like)
- MCOLN3 (mucolipin TRP cation channel 3)
- HIRA (histone cell cycle regulator)
- FAM30A (family with sequence similarity 30 member A)
- GSTCD (glutathione S-transferase C-terminal domain containing)
- CLDN15 (claudin 15)
- PHEX (phosphate regulating endopeptidase X-linked)
- AUTS2 (activator of transcription and developmental regulator AUTS2)
- CCDC186 (coiled-coil domain containing 186)
- PLA2G4C (phospholipase A2 group IVC)
- IFT54 (intraflagellar transport 54)
- FKBP1B (FKBP prolyl isomerase 1B)
- STX5 (syntaxin 5)
- ATP8B2 (ATPase phospholipid transporting 8B2)
- IL17RA (interleukin 17 receptor A)
- CABYR (calcium binding tyrosine phosphorylation regulated)
- SEC14L2 (SEC14 like lipid binding 2)

Gene set: hydralazine-4746
